tryptophan GSE62673 mcf7:173
Homo sapiens, Enrichr library MCF7 Perturbations from GEO

Study: GSE62673
Set type: genes differentially expressed in MCF7 cells after a perturbation
Resource: http://www.ncbi.nlm.nih.gov/geo/

Up-regulated or higher (297):
AARS1, ABCA1, ABCA12, ABITRAM, ADM, ADPRM, AGA, AIRIM, AKR1C1, AMOTL2, ANKRD11, ANKRD27, ANXA3, AOPEP, ARHGEF2, ASNS, ASS1, ATF3, ATF4, ATF6, ATP2C2, ATXN1, BBC3, BFSP1, BTG2,
C2orf42, C8orf33, CALCOCO2, CAMTA2, CARS1, CBS, CBX4, CCDC170, CCDC59, CCL20, CCNB1IP1, CCNJ, CCT6B, CD55, CDC42EP1, CDR2, CEBPB, CEBPG, CEP83, CHAC1, CLGN, CLIC4, CLK1, CLK4, CLPX,
COLGALT2, COQ4, CPEB3, CRTC3, CSNK2A2, CSRNP2, CYP24A1, DCLK1, DDIT3, DDIT4, DDX60, DEPTOR, DHRS2, DHRS3, DKC1, DLX2, DNAJA3, DNAJB9, DPH5, DTWD1, DYNC1LI1, EDF1, EFNA1, EIF1, EIF3J,
EIF4EBP1, EPAS1, EPRS1, ESRP1, ETS2, EXOSC8, F7, FAM169A, FBXW4, FNBP4, FUT1, FYN, GADD45A, GARS1, GDF15, GFOD1, GGNBP2, GNGT1, GOSR1, GRB10, GTPBP2, H2AC11, H2AC6, H2BC11, H3C2,
HAX1, HERPUD1, HLCS, HMOX1, HPGD, HRK, HSPA13, IARS1, IER5, IFIT1, IFIT5, IFRD1, INHBE, INTS6, IQCB1, JUN, KCMF1, KCNE4, KCNMB3, KCTD15, KDM7A, KLF10, KLF11, KLF5, KRCC1,
LAMP3, LARP6, LHFPL2, LIAS, LMO4, LOC399491, LONP1, LRIF1, LRRC8D, MAP1B, MAP1LC3B, MARS1, MATN3, MB, MEX3C, MGLL, MID1IP1, MIR22HG, MRPS10, MTHFD2, MTIF2, MUS81, MYRIP, N4BP3, NAV2,
NFE2L1, NFIL3, NIBAN1, NOP2, NPIPA1, NR3C1, NUP58, NUPR1, OAS1, OASL, PARP6, PBLD, PCDH8, PCK2, PCP4, PER2, PHGDH, PIBF1, PIP5K1B, PITX1, PKD1P1, PKIG, PLAC1, PLGLA, POLR3B,
POLR3C, POMZP3, PPM1E, PPP1R15A, PRELID3A, PRMT3, PRNP, PRPF38B, PRPH, PSPH, PYCR1, PYROXD1, QRSL1, RASIP1, RASSF1, RBCK1, RBM41, RCHY1, RCN1, RDH16, RELB, REXO4, RIGI, RIN2, RIOX2,
RND3, RNF113A, RNF146, RNF41, RPP38, RPS6KA2, RRS1, RSL1D1, S100P, SARS1, SDAD1, SENP6, SERTAD2, SGPL1, SGPP1, SH3BGR, SHMT2, SIK1, SIK3, SINHCAF, SKA1, SLC1A4, SLC1A5, SLC22A4, SLC25A36,
SLC39A14, SLC3A2, SLC43A1, SLC7A11, SLC7A5, SLC9A8, SLPI, SMAGP, SNAPC1, SNHG17, SNX24, SP110, SPECC1L, STC2, STEAP1, SULF1, SURF2, SYNE3, TAF1A, TAF1D, TANC2, TARS1, TES, THAP9-AS1, TIMM44,
TIMM9, TIMP3, TIMP4, TMEM267, TMEM268, TNFAIP3, TRDMT1, TRIB1, TRIB3, TRIM36, TRMT13, TSC22D3, TSTD2, TWNK, TXNIP, TXNL4B, UFM1, ULK1, UNC5B, UPF3B, VEGFA, VLDLR, WARS1, WDR33, WDR45,
WDR74, WWC3, XPOT, YARS1, ZBTB11, ZBTB35, ZCCHC8, ZFAND1, ZFAND3, ZFP69B, ZMYM5, ZNF140, ZNF195, ZNF202, ZNF239, ZNF263, ZNF571, ZNF606, ZNF623, ZNF770, ZNHIT6, ZP3

Down-regulated or lower (303):
ABHD17A, ABHD3, ACAT2, ACD, ACKR3, ACSS3, ACTBP9, ACTG2, ADD3, ADIPOR1, AKR7A2, ALDOC, ALG6, ALG8, APEX2, APOBEC3B, ARPC5, ASF1B, ATAD2, ATAD5, BLM, BORCS8, BPGM, BRCA1, BRINP2,
BRINP3, BRIP1, C6orf62, CA2, CA8, CACYBP, CALR, CANT1, CARHSP1, CASP7, CASP8AP2, CBX1, CBX5, CCNE2, CDC45, CDC6, CDK2, CDKN2C, CDT1, CENPI, CENPQ, CHAF1A, CHAF1B, CHEK1, CHRNA5,
CLN3, CLPB, CLPTM1, COCH, CORO1B, CRYBG1, CSRP2, CSTA, CYB5B, DCK, DCLRE1B, DEF8, DHCR7, DHFR, DHX9, DIPK1A, DNMT1, DONSON, DSN1, DTL, E2F1, ECI2, EGLN3, ELOVL2, ELOVL6,
ENO2, EPHA7, ERCC6L, EXO1, EXOC5, FA2H, FANCA, FANCG, FANCI, FANCL, FDFT1, FDPS, FEN1, FGFR4, FIRRM, FKBP1B, FKBP4, FN3KRP, FUCA1, FUT8, GALK1, GALNT12, GINS1, GINS2, GINS3,
GLA, GLE1, GMNN, GNG4, GPER1, GPI, GSTO1, HAUS7, HELLS, HMCES, HMGCS1, HPF1, HSD17B11, HSPA1A, HSPA1B, HSPA2, HSPE1, IDI1, IER3, IGFLR1, INSIG1, ISYNA1, KCNJ8, KCNS3, KDELR3,
KNTC1, LHX2, LIG1, LIN7A, LOC100507328, LOC100510692, LOC440434, LPCAT1, LRP8, LTA4H, LXN, MAD2L1, MAGED1, MAGED4B, MANEA, MAP3K6, MCM10, MCM2, MCM3, MCM4, MCM5, MCM6, MCM7, MCRS1, MGAT4B,
MGP, MICA, MICB, MMD, MPZL2, MSH2, MSMB, MSMO1, MTMR11, MUM1, MVD, MYBL2, MYH10, NCAPD3, NCAPG2, NDRG1, NDUFA7, NDUFB6, NECTIN3, NELFCD, NELL2, NEMP1, NES, NEU1, NPY1R,
NRGN, NUDT1, NUP37, NUTF2, NXN, OAT, OLFML2A, ORC1, PARP1, PCDHB8, PCLAF, PCNA, PCYOX1, PDK3, PGGT1B, PHTF1, PJA1, PLIN3, PMP22, PNKP, PODXL, POLA1, POLA2, POLD1, POLE,
POLE2, POLQ, PPP1R3C, PREP, PRIM1, PTOV1, PXMP4, QPRT, RAB11A, RAB23, RAB29, RAD51AP1, RAD54L, RAD9A, RBBP4, RBBP7, RBL1, RBM14, RECQL, RECQL4, REEP1, RFC2, RFC5, RFWD3, RIC8B,
RLN2, RNASEH2A, RNPEP, RPA1, RRM1, RRM2, RUSC1, SALL2, SCAMP1, SCD, SDF2L1, SDHA, SDHAP1, SEC13, SEC31B, SERPINH1, SF3A3, SFN, SKP2, SLC12A2, SLC25A1, SLC25A40, SLC27A3, SLC29A1, SLC37A4,
SLC38A6, SLC61A1, SLC68A1, SNRNP25, SNX7, SPANXA1, SPANXC, SPC25, SQLE, SRSF2, STXBP1, SUOX, TCIRG1, TECR, TFDP1, TK1, TM9SF1, TM9SF2, TM9SF4, TMED2, TMED9, TMEM109, TMEM121, TMEM45A, TMSB15A,
TMX1, TNFAIP8, TNFRSF11B, TOR1AIP1, TRIP13, TSEN34, TUBA4A, TUBB, TUBB2A, TUBB3, TUBB4B, TUBB6, TUBG1, TYMS, UBE2V1, UBR7, UGT2B17, UGT2B28, UNG, VAMP3, VAMP8, WDHD1, WDR76, WDR77, WRAP53,
ZDHHC6, ZMYM3, ZWINT
